Organism: Homo sapiens
Source: Harmonizome dataset CM4AI KOLF21J CRISPRi Gene Perturbation Atlas
Set type: gene perturbation
Association: gene-gene perturbation associations by differential expression of gene A following perturbation of gene B
Measurement: gene expression by RNA-seq

Increased expression (279):
NDRG1, LRRTM2, IGFL4, ADAM32, CD1C, CYP2A13, TRIM15, MAGEA4, PCDHB9, NOXO1, WNT3A, PKP3, TMEM151B, TOMM20L, TBX15, SCN2A, ADGRE5, FER1L6, FOXL2, CCDC110, COL7A1, UPK3B, ZNF285, ENPP2, ABCC2,
CYB5R1, TXLNB, C7orf25, MAPRE3, JAG2, ADGRE3, MYBPC1, RRAD, RGL4, HAS1, ADAMTSL4, BHLHE40, DRP2, RPUSD1, FTCD, ZNF324, CRIP2, PRSS35, TMEM82, NUDT18, FOXJ1, DIO1, TRPV5, CXCL1, GSTM3,
OR2AG2, SYCP3, SULT1A2, LILRB3, RSPO2, ADH1A, FAM86B2, KCNMB1, CEP19, VAMP7, ZNF230, REL, GCKR, CHD5, PGCKA1, C6orf47, FAAH, PSPN, PTH1R, PCDHGA9, YPEL2, AVPR1A, GPX2, FKBP2, COL24A1,
MYH3, HTRA3, HEY1, GRID1, NFIC, FCSK, PRR20G, IRF2-DT, LINC02798, SHLD3, SMIM45, SNORC, CCDC200, GSTT4, JHY, ECRG4, TAFA3, BRME1, SPACA9, CPHXL2, LMNTD2, NBPF14, PDE1B, INAFM1, ZNF630,
ULBP3, GAS1, PRRG2, TNFRSF1B, PYDC1, IRF4, TNFSF13B, RBM34, SLC4A11, LIPG, GUCA1B, ZAN, C1QL3, PIRT, ASB6, C10orf53, CSAG1, BEST4, ZAR1L, STARD6, ADPRH, NPIPB11, CNTFR, EXOC3L2, LENG9,
PIWIL3, C1QTNF6, TSSK6, FCN3, CDHR2, NODAL, JSRP1, INHA, FBP1, TDRD12, FRAT1, TNNI3K, SH2D4B, TREH, CREG2, CDH10, PCDHGA1, ANKRD63, CRTAC1, KCNC1, FEZF1, MBOAT4, APOB, DACT3, EBF1,
LRRC45, RND1, RFX8, GRIN1, RNF112, CST5, ADGRA2, LRRN2, RASGRP1, PYGO1, CPXM1, FUT2, PLCD3, TCAP, NYX, SLC25A35, NPTXR, ADAP2, NAT2, C11orf42, SP140L, PCSK9, INPP1, HNMT, SPATA45,
PLEKHN1, VWA7, TEKT3, PCDH12, PPP1R14C, KLK15, PCDHA11, RELT, LRRC19, SCUBE3, AGAP2, SIGLEC15, ITGAL, DKK2, RHOJ, MSH4, ZNF488, CHST4, CLCNKB, FLT4, COL5A3, OR14A16, ENKD1, G6PC2, TMPRSS12,
PSTPIP1, PPP1R3D, ANKRD30B, CD38, ADAMTS14, DNAJB7, CCR10, GCSAML, SCIN, IL23A, NPY, IKZF3, PRAM1, REM2, TMC4, DNAJC28, TRAF1, PRKG2, BOLL, POU3F4, LOC105378220, CHRM4, VTCN1, DNAH2, TRIB3,
HACD4, POTEJ, TTPAL, ACTR3C, BOLA1, TWSG1, DSTYK, TMEM87B, ZNF263, XDH, TAX1BP3, DMRTA1, DCLRE1C, SWSAP1, CCL25, LRCH4, SNX21, MYORG, ANGPT1, SMAD7, PHETA1, CYB5R2, LPAR1, SYS1, ELOF1,
GTPBP10, CHTOP, INTU, REPS1, ITPA, CTNNBIP1, PARP8, AK2, MLLT11, DLGAP5, CCDC102B, LY6E, MAD2L1, MARK1, NDUFB10, BOP1, ICA1, KCNMB4, PAQR5, TERF1, AGBL3, CD55, MZT2B, PTGES2, ASAH2B,
NOPCHAP1, CALM1, THG1L, ESCO1

Decreased expression (161):
WFIKKN1, TTLL7, MOGAT1, EPS8, TCL1A, TEF, MSS51, ISM1, ROBO3, FAM89B, PLEKHM1, FBXL16, CMTM1, MTHFSD, PUS3, ITPKB, SOX10, BRAP, TSHR, ATP2A1, RBM11, RYR3, FMO4, JADE2, BEND5,
LINGO3, STEEP1, PRXL2C, BMAL1, METTL27, NOMO3, APOBEC3F, ANO2, GOLGA1, ECT2L, SLC35D1, ACHE, CIDEB, HLA-DRA, CASKIN1, SOAT1, SPMIP6, SOWAHC, ZNF546, AP5Z1, ZNF384, CFAP44, IFT46, NBPF26, CDH23,
PEF1, NCR1, FAM163B, ZNF784, EIF5AL1, RIPK1, DSC2, PGK1, PDE4A, NLGN3, ADAM19, CCDC24, C19orf12, PDP2, NBEAL1, EEF1AKMT4, LFNG, CLP1, CHST15, TRAF5, PEAK1, EPRS1, UNKL, KIF7, BABAM1,
THBS2, FAM149B1, SCAF4, DDX31, SEPTIN3, SMIM10L1, NOL12, LYSMD3, ERCC2, ATN1, STRN3, LGR4, CLBA1, TPRN, SLC35G1, ST6GALNAC6, PPOX, TET2, LHFPL6, CUX1, BTBD9, MICAL3, GRAMD2B, TMEM209, PTGR1,
PIP5K1C, TRIM6, GALNT10, MESD, ATG4B, FAM241B, TRAPPC13, CDK11A, SFR1, ZNF585B, PRSS48, COL21A1, SPIRE2, PPP1R12C, NKAPD1, FRY, KIFAP3, AP4M1, GFOD1, POP1, DRAXIN, KCNMB2, ZFX, PCYOX1L, ABCF2,
USP4, DRC11, CSMD1, MRPL44, ZBTB41, TMED2, NME9, SLX4, PHF2, ASIP, ASCC2, RPL38, HCN4, LOC730098, TEN1, ARB2A, HAS3, TM9SF1, UNC119B, CUL2, NUDT9, UTP18, HS3ST5, ZNF761, NSD1,
DNAAF4, INKA2, VWDE, DAPK1, NHERF1, POM121, ABRAXAS1, CLCC1, KIF17, USP34, MAPK1IP1L

Gene list: TIMM13
translocase of inner mitochondrial membrane 13 homolog (yeast). This gene encodes a member of the evolutionarily conserved TIMM (translocase of inner mitochondrial membrane) family of proteins that function as chaperones in the import of proteins from the cytoplasm into the mitochondrial inner membrane. Proteins of this family play a role in collecting substrate proteins from the translocase of the outer mitochondrial membrane (TOM) complex and delivering them to either the sorting and assembly machinery in the outer mitochondrial membrane (SAM) complex or the TIMM22 complex in the inner mitochondrial membrane. The encoded protein and the translocase of mitochondrial inner membrane 8a protein form a 70 kDa complex in the intermembrane space. [provided by RefSeq, Jul 2013] (NCBI Entrez Gene Database, 26517)
